Gene list: LJP006 HME1 24H-GSK-2126458-0.37
Species: Homo sapiens
Database: Enrichr library LINCS L1000 Chem Pert
Set type: genes differentially expressed after treatment with a drug or compound
Resource: https://clue.io/

Up-regulated or higher (144):
- COL3A1 (collagen type III alpha 1 chain)
- RGCC (regulator of cell cycle)
- DDX3Y (DEAD-box helicase 3 Y-linked)
- GREM1 (gremlin 1, DAN family BMP antagonist)
- CTSB (cathepsin B)
- EIF4B (eukaryotic translation initiation factor 4B)
- MAF (MAF bZIP transcription factor)
- ABCA8 (ATP binding cassette subfamily A member 8)
- YPEL5 (yippee like 5)
- IGF1R (insulin like growth factor 1 receptor)
- HLA-DQA1 (major histocompatibility complex, class II, DQ alpha 1)
- CTDSP2 (CTD small phosphatase 2)
- ANXA1 (annexin A1)
- ATXN1 (ataxin 1)
- DIAPH2 (diaphanous related formin 2)
- RIOK3 (RIO kinase 3)
- SERPINF1 (serpin family F member 1)
- ATP9A (ATPase phospholipid transporting 9A)
- CD55 (CD55 molecule (Cromer blood group))
- IFI6 (interferon alpha inducible protein 6)
- ITGAV (integrin subunit alpha V)
- NCF2 (neutrophil cytosolic factor 2)
- CALCOCO1 (calcium binding and coiled-coil domain 1)
- LIMS1 (LIM zinc finger domain containing 1)
- CBLB (Cbl proto-oncogene B)
- DNAJB2 (DnaJ heat shock protein family (Hsp40) member B2)
- POLR1D (RNA polymerase I and III subunit D)
- KLF7 (KLF transcription factor 7)
- HLA-E (major histocompatibility complex, class I, E)
- MEIS1 (Meis homeobox 1)
- GCC2 (GRIP and coiled-coil domain containing 2)
- SAT1 (spermidine/spermine N1-acetyltransferase 1)
- AMIGO2 (adhesion molecule with Ig like domain 2)
- IRS1 (insulin receptor substrate 1)
- IRS2 (insulin receptor substrate 2)
- SP100 (SP100 nuclear body protein)
- SST (somatostatin)
- TSC22D3 (TSC22 domain family member 3)
- CEMIP (cell migration inducing hyaluronidase 1)
- PELI2 (pellino E3 ubiquitin protein ligase family member 2)
- LEFTY1 (left-right determination factor 1)
- GULP1 (GULP PTB domain containing engulfment adaptor 1)
- CTSK (cathepsin K)
- OPTN (optineurin)
- N4BP2L1 (NEDD4 binding protein 2 like 1)
- TFPI (tissue factor pathway inhibitor)
- TFPI2 (tissue factor pathway inhibitor 2)
- NOP53 (NOP53 ribosome biogenesis factor)
- KIZ (kizuna centrosomal protein)
- IDS (iduronate 2-sulfatase)
- CAMLG (calcium modulating ligand)
- CLDN3 (claudin 3)
- H2AC25 (H2A clustered histone 25)
- NBR1 (NBR1 autophagy cargo receptor)
- CD59 (CD59 molecule (CD59 blood group))
- UBR2 (ubiquitin protein ligase E3 component n-recognin 2)
- FXR1 (FMR1 autosomal homolog 1)
- FTH1 (ferritin heavy chain 1)
- SOX4 (SRY-box transcription factor 4)
- DUSP4 (dual specificity phosphatase 4)
- CDK19 (cyclin dependent kinase 19)
- LETMD1 (LETM1 domain containing 1)
- TPP1 (tripeptidyl peptidase 1)
- EIF3E (eukaryotic translation initiation factor 3 subunit E)
- C14orf132 (chromosome 14 open reading frame 132)
- LXN (latexin)
- FOXO4 (forkhead box O4)
- VAT1 (vesicle amine transport 1)
- GABARAPL1 (GABA type A receptor associated protein like 1)
- APOD (apolipoprotein D)
- ACTG2 (actin gamma 2, smooth muscle)
- AXIN1 (axin 1)
- LTA4H (leukotriene A4 hydrolase)
- VPS51 (VPS51 subunit of GARP complex)
- ETHE1 (ETHE1 persulfide dioxygenase)
- SH3BGRL (SH3 domain binding glutamate rich protein like)
- ABHD4 (abhydrolase domain containing 4, N-acyl phospholipase B)
- SNHG32 (small nucleolar RNA host gene 32)
- FZD5 (frizzled class receptor 5)
- TOMM20 (translocase of outer mitochondrial membrane 20)
- FAXDC2 (fatty acid hydroxylase domain containing 2)
- NPC1 (NPC intracellular cholesterol transporter 1)
- CRABP1 (cellular retinoic acid binding protein 1)
- ABCA1 (ATP binding cassette subfamily A member 1)
- GPNMB (glycoprotein nmb)
- SPON2 (spondin 2)
- NR4A2 (nuclear receptor subfamily 4 group A member 2)
- NDRG1 (N-myc downstream regulated 1)
- EGFR (epidermal growth factor receptor)
- RGS10 (regulator of G protein signaling 10)
- BASP1 (brain abundant membrane attached signal protein 1)
- SOD2 (superoxide dismutase 2)
- PLEKHA5 (pleckstrin homology domain containing A5)
- MAOA (monoamine oxidase A)
- PAEP (progestagen associated endometrial protein)
- FKBP1B (FKBP prolyl isomerase 1B)
- GRN (granulin precursor)
- DCN (decorin)
- CFD (complement factor D)
- PIK3IP1 (phosphoinositide-3-kinase interacting protein 1)
- NUAK1 (NUAK family kinase 1)
- LGALS3 (galectin 3)
- VNN1 (vanin 1)
- WT1 (WT1 transcription factor)
- EIF3H (eukaryotic translation initiation factor 3 subunit H)
- NUPR1 (nuclear protein 1, transcriptional regulator)
- ZNF277 (zinc finger protein 277)
- RNASET2 (ribonuclease T2)
- TLR4 (toll like receptor 4)
- ZNF91 (zinc finger protein 91)
- SPP1 (secreted phosphoprotein 1)
- ABCG1 (ATP binding cassette subfamily G member 1)
- KLF9 (KLF transcription factor 9)
- RB1CC1 (RB1 inducible coiled-coil 1)
- HBP1 (HMG-box transcription factor 1)
- ST6GALNAC2 (ST6 N-acetylgalactosaminide alpha-2,6-sialyltransferase 2)
- KLHL24 (kelch like family member 24)
- IGBP1 (immunoglobulin binding protein 1)
- SPINK1 (serine peptidase inhibitor Kazal type 1)
- RNASE1 (ribonuclease A family member 1, pancreatic)
- IFITM1 (interferon induced transmembrane protein 1)
- TUBA1A (tubulin alpha 1a)
- SQSTM1 (sequestosome 1)
- BNIP3L (BCL2 interacting protein 3 like)
- CDIPT (CDP-diacylglycerol--inositol 3-phosphatidyltransferase)
- ZFAND1 (zinc finger AN1-type containing 1)
- CST1 (cystatin SN)
- SDCBP (syndecan binding protein)
- CREBL2 (cAMP responsive element binding protein like 2)
- SERINC1 (serine incorporator 1)
- BTG1 (BTG anti-proliferation factor 1)
- ANGPTL2 (angiopoietin like 2)
- PAPSS2 (3'-phosphoadenosine 5'-phosphosulfate synthase 2)
- RALA (RAS like proto-oncogene A)
- CBX7 (chromobox 7)
- USP3 (ubiquitin specific peptidase 3)
- TOB1 (transducer of ERBB2, 1)
- HSD17B11 (hydroxysteroid 17-beta dehydrogenase 11)
- PDK4 (pyruvate dehydrogenase kinase 4)
- GBP2 (guanylate binding protein 2)
- MXI1 (MAX interactor 1, dimerization protein)
- ISG15 (ISG15 ubiquitin like modifier)
- SULF1 (sulfatase 1)
- ABCC3 (ATP binding cassette subfamily C member 3)

Down-regulated or lower (108):
ANXA3, ARPC5L, ASNS, AURKA, BIRC5, BUB1, C1QBP, CCNA2, CCNF, CCT2, CD38, CDC25A, CDC6, CDC7, CENPU, CKS2, CNN3, CSE1L, CTPS1, DDIT4, DHCR7, DNAJC9, DONSON, DTL, EBP,
EIF4E, ELAVL1, ELOVL6, ENO1, EZH2, FEN1, GINS1, GINS2, GYS1, H4C3, HMGCS1, HNRNPAB, HNRNPD, HSPA1A, HSPH1, IARS1, ICMT, IDI1, INSIG1, KIF20A, KRT5, LIG1, LMNB1, LMNB2, LTF,
MAD2L1, MCM10, MCM3, MCM4, MCM5, MCM6, MCM7, MELK, MSMO1, MYCBP, NCAPG2, NME1, NOLC1, NUP98, PARP1, PARP2, PBK, PCLAF, PCNA, PHGDH, PLAC8, PLK1, PNP, POLA2, POLE2,
PRMT1, RANBP1, RFC3, RFC5, RRM2, SCML1, SHCBP1, SKP2, SMC1A, SMC2, SNRPB, SRM, SRSF3, STMN1, SUB1, SUV39H1, SYNCRIP, TACC3, TACSTD2, TCN1, TFDP1, TIPIN, TK1, TRIP13, TSPAN13,
TUBG1, TYMS, UAP1, UBE2S, VCP, VRK1, XIST, ZWINT
